Organism: Homo sapiens
Source: Harmonizome dataset NIBR DRUG-seq U2OS MoA Box Gene Expression Profiles
Set type: drug perturbation
Association: gene-drug perturbation associations by differential expression of gene following drug perturbation
Measurement: gene expression by RNA-seq

Increased expression (67):
- RPL32 (ribosomal protein L32)
- FBXW5 (F-box and WD repeat domain containing 5)
- GNG5 (G protein subunit gamma 5)
- ASXL1 (ASXL transcriptional regulator 1)
- CKLF (chemokine like factor)
- RPS15 (ribosomal protein S15)
- KRT81 (keratin 81)
- NDUFA11 (NADH:ubiquinone oxidoreductase subunit A11)
- MYL2 (myosin light chain 2)
- KRT18 (keratin 18)
- BLVRB (biliverdin reductase B)
- APRT (adenine phosphoribosyltransferase)
- NDUFB10 (NADH:ubiquinone oxidoreductase subunit B10)
- ATOX1 (antioxidant 1 copper chaperone)
- TAGLN (transgelin)
- RTRAF (RNA transcription, translation and transport factor)
- RPL15 (ribosomal protein L15)
- P4HB (prolyl 4-hydroxylase subunit beta)
- MFGE8 (milk fat globule EGF and factor V/VIII domain containing)
- SRP14 (signal recognition particle 14)
- NT5C (5', 3'-nucleotidase, cytosolic)
- RPS5 (ribosomal protein S5)
- SNRPA (small nuclear ribonucleoprotein polypeptide A)
- MLF2 (myeloid leukemia factor 2)
- TMEM9 (transmembrane protein 9)
- CRYAB (crystallin alpha B)
- RPS7 (ribosomal protein S7)
- KRT8 (keratin 8)
- OTOP2 (otopetrin 2)
- FAU (FAU ubiquitin like and ribosomal protein S30 fusion)
- HSPB1 (heat shock protein family B (small) member 1)
- TIMM17B (translocase of inner mitochondrial membrane 17B)
- IMPDH2 (inosine monophosphate dehydrogenase 2)
- MICALL1 (MICAL like 1)
- KEAP1 (kelch like ECH associated protein 1)
- GSTP1 (glutathione S-transferase pi 1)
- MAPKAPK2 (MAPK activated protein kinase 2)
- LGALS1 (galectin 1)
- RPL37A (ribosomal protein L37a)
- EIF5AL1 (eukaryotic translation initiation factor 5A like 1)
- GPC1 (glypican 1)
- PSMB3 (proteasome 20S subunit beta 3)
- MRPL52 (mitochondrial ribosomal protein L52)
- THOC6 (THO complex subunit 6)
- SNRPD2 (small nuclear ribonucleoprotein D2 polypeptide)
- C12orf57 (chromosome 12 open reading frame 57)
- BOP1 (BOP1 ribosomal biogenesis factor)
- TNNT1 (troponin T1, slow skeletal type)
- ROMO1 (reactive oxygen species modulator 1)
- HDGF (heparin binding growth factor)
- TNIP1 (TNFAIP3 interacting protein 1)
- RPL18A (ribosomal protein L18a)
- RPLP0 (ribosomal protein lateral stalk subunit P0)
- HAGHL (hydroxyacylglutathione hydrolase like)
- BCAR1 (BCAR1 scaffold protein, Cas family member)
- TMEM205 (transmembrane protein 205)
- UBC (ubiquitin C)
- PSMB6 (proteasome 20S subunit beta 6)
- ASAH1 (N-acylsphingosine amidohydrolase 1)
- RUVBL2 (RuvB like AAA ATPase 2)
- NF2 (NF2, moesin-ezrin-radixin like (MERLIN) tumor suppressor)
- PRR11 (proline rich 11)
- CKLF-CMTM1 (CKLF-CMTM1 readthrough)
- RPLP2 (ribosomal protein lateral stalk subunit P2)
- HSPA4 (heat shock protein family A (Hsp70) member 4)
- PSMD3 (proteasome 26S subunit, non-ATPase 3)
- CMTM6 (CKLF like MARVEL transmembrane domain containing 6)

Decreased expression (116):
- DHRS2 (dehydrogenase/reductase 2)
- ACTG1 (actin gamma 1)
- HAGH (hydroxyacylglutathione hydrolase)
- ID1 (inhibitor of DNA binding 1)
- IFT52 (intraflagellar transport 52)
- HNRNPAB (heterogeneous nuclear ribonucleoprotein A/B)
- SMG1 (SMG1 nonsense mediated mRNA decay associated PI3K related kinase)
- MRPL43 (mitochondrial ribosomal protein L43)
- EIF1 (eukaryotic translation initiation factor 1)
- PRAME (PRAME nuclear receptor transcriptional regulator)
- ACTN1 (actinin alpha 1)
- HPS1 (HPS1 biogenesis of lysosomal organelles complex 3 subunit 1)
- ELAVL1 (ELAV like RNA binding protein 1)
- ENO1 (enolase 1)
- UBE2E2 (ubiquitin conjugating enzyme E2 E2)
- TGIF1 (TGFB induced factor homeobox 1)
- TRMT61A (tRNA methyltransferase 61A)
- TMED9 (transmembrane p24 trafficking protein 9)
- STMN1 (stathmin 1)
- ADORA2B (adenosine A2b receptor)
- AHCYL1 (adenosylhomocysteinase like 1)
- WDR45B (WD repeat domain 45B)
- DNAJA3 (DnaJ heat shock protein family (Hsp40) member A3)
- RFTN1 (raftlin, lipid raft linker 1)
- AKR7A2 (aldo-keto reductase family 7 member A2)
- CLSTN1 (calsyntenin 1)
- MRPS26 (mitochondrial ribosomal protein S26)
- CDK4 (cyclin dependent kinase 4)
- C12orf75 (chromosome 12 open reading frame 75)
- RPL21 (ribosomal protein L21)
- POTEF (POTE ankyrin domain family member F)
- MT2A (metallothionein 2A)
- MCRIP2 (MAPK regulated corepressor interacting protein 2)
- SP140L (SP140 like nuclear body protein)
- SRXN1 (sulfiredoxin 1)
- EIF3D (eukaryotic translation initiation factor 3 subunit D)
- SAP18 (Sin3A associated protein 18)
- UBE2K (ubiquitin conjugating enzyme E2 K)
- MRFAP1 (Morf4 family associated protein 1)
- EIF4G2 (eukaryotic translation initiation factor 4 gamma 2)
- RPL12 (ribosomal protein L12)
- SCYL3 (SCY1 like pseudokinase 3)
- YBX1 (Y-box binding protein 1)
- MAP2K1 (mitogen-activated protein kinase kinase 1)
- TPT1 (tumor protein, translationally-controlled 1)
- MZT1 (mitotic spindle organizing protein 1)
- COMMD7 (COMM domain containing 7)
- ERH (ERH mRNA splicing and mitosis factor)
- GAS2L3 (growth arrest specific 2 like 3)
- BNIP3L (BCL2 interacting protein 3 like)
- NBDY (negative regulator of P-body association)
- TPI1 (triosephosphate isomerase 1)
- GSTT2 (glutathione S-transferase theta 2 (gene/pseudogene))
- FEN1 (flap structure-specific endonuclease 1)
- JKAMP (JNK1/MAPK8 associated membrane protein)
- RPL23 (ribosomal protein L23)
- ESD (esterase D)
- PATL1 (PAT1 homolog 1, processing body mRNA decay factor)
- CFDP1 (chromatin remodeling protein CFDP1)
- FBXO7 (F-box protein 7)
- LAMTOR4 (late endosomal/lysosomal adaptor, MAPK and MTOR activator 4)
- ITGAE (integrin subunit alpha E)
- SNRPC (small nuclear ribonucleoprotein polypeptide C)
- CPEB1 (cytoplasmic polyadenylation element binding protein 1)
- COA3 (cytochrome c oxidase assembly factor 3)
- TMEM37 (transmembrane protein 37)
- SMIM13 (small integral membrane protein 13)
- WAC (WW domain containing adaptor with coiled-coil)
- BRK1 (BRICK1 subunit of SCAR/WAVE actin nucleating complex)
- CPOX (coproporphyrinogen oxidase)
- INTS5 (integrator complex subunit 5)
- SSRP1 (structure specific recognition protein 1)
- COX7A2 (cytochrome c oxidase subunit 7A2)
- TNFRSF12A (TNF receptor superfamily member 12A)
- SUGT1 (SGT1 assembly cochaperone of MIS12 kinetochore complex)
- CHORDC1 (cysteine and histidine rich domain containing 1)
- HUWE1 (HECT, UBA and WWE domain containing E3 ubiquitin protein ligase 1)
- MAGED1 (MAGE family member D1)
- CCDC124 (coiled-coil domain containing 124)
- MRPL13 (mitochondrial ribosomal protein L13)
- POC1A (POC1 centriolar protein A)
- PGK1 (phosphoglycerate kinase 1)
- CAPZA1 (capping actin protein of muscle Z-line subunit alpha 1)
- DYNLL1 (dynein light chain LC8-type 1)
- ASPHD2 (aspartate beta-hydroxylase domain containing 2)
- SFR1 (SWI5 dependent homologous recombination repair protein 1)
- LSM4 (LSM4 homolog, U6 small nuclear RNA and mRNA degradation associated)
- NPHP4 (nephrocystin 4)
- CALM2 (calmodulin 2)
- NDUFB9 (NADH:ubiquinone oxidoreductase subunit B9)
- COPRS (coordinator of PRMT5 and differentiation stimulator)
- RPL10A (ribosomal protein L10a)
- TPTEP2-CSNK1E (TPTEP2-CSNK1E readthrough)
- VPS72 (vacuolar protein sorting 72 homolog)
- SF1 (splicing factor 1)
- RPL4 (ribosomal protein L4)
- MRPL16 (mitochondrial ribosomal protein L16)
- SPIRE2 (spire type actin nucleation factor 2)
- TOMM5 (translocase of outer mitochondrial membrane 5)
- NFKBIA (NFKB inhibitor alpha)
- RHOC (ras homolog family member C)
- TTC23 (tetratricopeptide repeat domain 23)
- RAB43 (RAB43, member RAS oncogene family)
- PSMD9 (proteasome 26S subunit, non-ATPase 9)
- ADI1 (acireductone dioxygenase 1)
- RHOA (ras homolog family member A)
- HDAC1 (histone deacetylase 1)
- TMED3 (transmembrane p24 trafficking protein 3)
- COA4 (cytochrome c oxidase assembly factor 4 homolog)
- USP40 (ubiquitin specific peptidase 40)
- COX4I1 (cytochrome c oxidase subunit 4I1)
- SLC9D1 (solute carrier family 9 member D1)
- PAFAH1B1 (platelet activating factor acetylhydrolase 1b regulatory subunit 1)
- YBX3 (Y-box binding protein 3)
- XPO7 (exportin 7)
- TMEM186 (transmembrane protein 186)

Gene set: BE-07-XI66_0.1uM
Dose=0.1uM, 1-{(S)-3-[3-(4-Chloro-phenoxy)-azetidin-1-yl]-1-hydroxymethyl-propyl}-3-(5-ethyl-[1,3,4]-thiadiazol-2-yl)-urea, Chemokine CCR3 Antagonists targeting CCR3 (Novartis, 10238083)
Link: https://pubchem.ncbi.nlm.nih.gov/compound/10238083
